# BRD-K44276885_-666_MCF7_24.0_h_10.0_um

Organism: Homo sapiens
Source: Harmonizome dataset LINCS L1000 CMAP Signatures of Differentially Expressed Genes for Small Molecules
Set type: small molecule perturbation
Association: gene-small molecule associations by differential expression of gene following small molecule perturbation
Measurement: gene expression by L1000 assay

Increased expression (11):
1060P11.3 ANXA1 ATP11B CPB1 DAB2 DENND1B GPNMB LPXN MTSS1 PRKCI RBP4

Decreased expression (7):
ADAM10 EBP KRT23 PCCB PROM1 SFN TESC
